Organism: Homo sapiens
Source: Harmonizome dataset LINCS L1000 CMAP CRISPR Knockout Consensus Signatures
Set type: gene perturbation
Association: gene-gene associations by differential expression of gene A following perturbation of gene B
Measurement: gene expression by L1000 assay

Increased expression (249):
MAP7, MX1, ISG15, IFI27, IFIT1, SLPI, CASP10, BST2, TM4SF1, MGLL, AQP3, ACKR3, MAGEA3, SCGB2A2, KRT17, PUF60, KRT7, DNAJC12, PELI1, MBD1, SCGB1D2, AMIGO2, REEP1, TNIP1, TNFRSF10B,
IFI44L, IRF7, SCGB2A1, HSPB8, SIK1, DNAJA3, TNS3, MTUS1, PERP, GUSBP3, DOCK9, IFIT3, HSPA1A, PLEKHM1, PLAAT3, LAMP5, DAPK1, LIMCH1, OLFML2A, DSP, RET, GSTM3, BTBD3, MVP, CGA,
DYNLL1, GAL, IGF1R, OAS3, EFNA1, PIK3C2B, MX2, TAP1, LAPTM4B, KRT18, PXDN, KLF5, FN1, AKR1C3, NOTCH2NLA, ADCY9, SNHG14, CCN2, LGALS3BP, FLRT3, CD55, HMOX1, MYOF, OAS1, IER5,
ATF3, NDNF, MYO6, AQP1, RFTN1, NSG1, SMAD3, NNMT, RIGI, PARP12, KRT8, OAS2, ETS2, IGSF3, ABLIM1, CHST15, PLPP2, ADGRF5, PIP, GOLGA8H, CXCL14, INHBB, RSAD2, ECM1, UBR4,
DUSP7, DTX4, ITPRID2, WASL, MN1, SLC2A6, CRIP1, RBPMS, KRT14, MMP1, DUSP5, GCH1, SPAG9, BMP2, PFKFB3, MLPH, WFDC1, PRKCZ, SPRY1, LY6E, ABCG1, PIEZO2, STK10, PHIP, SCUBE2,
COBL, HLA-C, NFKBIA, SPATA20, PDGFD, SLC12A2, CLIC5, VNN1, COL9A3, LAMC2, AUTS2, PCSK5, WWC1, HSD17B2, FSTL1, HMBOX1, DDX3X, TFPI2, HOXD1, CNOT4, PLK2, MMP2, SLC20A1, AHNAK2, HOXC6,
LMCD1, MLLT3, MAGEA1, PLEKHA5, INHBA, IGF2BP2, EZR, IGF2R, DAAM2, RAPGEF2, AREG, KLF6, RAPGEF5, HMGN3, OXTR, DACH1, CX3CR1, SGK1, SPATS2L, PODXL, ISG20, NEAT1, ZC3HAV1, ETNK1, NAT1,
STIP1, CCNA2, SOX4, SASH1, NPR3, TENT5A, PPL, TRAF3IP2, PDLIM1, FNDC3B, SYNM, PLXNB2, ANOS1, CEACAM5, GAREM1, AHR, IFI44, SIDT2, FBXW12, HPGD, PMP22, MYLIP, IRF9, SLC38A1, TRIM29,
RGS2, ENTREP1, TTC39A, RHOF, SFN, CDKN1A, HERC6, HTATIP2, MFAP2, SERPINB5, MAGEA12, SLC12A7, ST6GALNAC5, SLC39A8, COL16A1, PLCB4, HEATR1, INAVA, PRSS3, XAF1, NR4A2, F2RL1, MXRA5, VCL, TIMP1,
BEX3, L1CAM, NRCAM, SPON1, PBX3, TRIM36, TAC1, LYPLA1, ITSN2, ITPR3, ASS1, DUSP11, WSB1, COL15A1, SLC39A14, STX16, ZNF160, SIK3, LAMA5, RAP1GAP2, TFAP2C, NXN, ATP9A, QPRT

Decreased expression (249):
LTF, GAPDH, CYP1B1, LYZ, CSRP3, IGFBP5, STEAP1, GLUL, CSTA, ENO2, PLN, CHI3L1, CASP2, CD9, CST7, CDK14, PCP4, EFEMP1, RAD23B, CD2, SNCA, MNDA, MMP9, CHEK2, IDH2,
CYBB, CDH3, IGFBP2, CST3, RARRES1, CLEC10A, FCN1, SLC4A1, HBD, PLOD2, CIAO3, MMP12, GCA, GZMB, DCXR, PPP3CB, MSMB, TMT1A, TCL1A, EIF1AY, FXYD2, HMGB2, ALAS2, NEK2, MYBL1,
PF4, NUSAP1, NDRG2, LCN2, EPHB2, CYP2E1, LPAR6, FCER1A, PTGER3, ITGB3BP, GZMA, IDO1, VEGFA, F3, CPVL, DEFA4, ANPEP, MS4A1, APOM, IGFBP1, COQ8A, LTB, IL7R, ZBTB16, PAH,
CCNB2, DCK, NIBAN1, CEACAM8, KRT15, RAB27A, TMEM158, HP, MEIS2, CLEC5A, NUDT1, SLC6A14, CD52, HBB, CNN1, PAX5, RLN1, RLIG1, GNLY, NRN1, PRKCB, AHSG, CD27, VPREB3, TNC,
AMBP, ARHGEF6, CD48, PID1, KLRB1, GLUD1, APOC2, CAMP, TM9SF3, TMEM14B, BIRC5, ZBTB18, GSTO1, RPS4Y1, C1orf54, GYPC, BTK, CNN3, TRIB2, PSRC1, CNTN1, EPAS1, DEK, CAMK2N1, BEX1,
PRKAR2B, H1-0, DBF4, GZMK, DSCC1, ASPM, PAK1, APOA2, FAM3C, DIRAS3, ARG1, ALB, AMDHD2, EIF5A, XCL1, ST3GAL6, SCD, PAGE4, E2F2, EREG, RACGAP1, BLNK, RFC3, AHSP, NPC2,
ANG, RDH11, CCNB1IP1, GSAP, ITIH2, IDI1, LSM2, ITGAE, ADRA2A, IFNG, DPYD, GZMH, POLE3, OAT, RPA2, PCOLCE2, CD1C, ALDH5A1, RRM2, GALNT12, SNHG32, CD19, PHLDA1, ZIC1, NQO1,
CD40, HOXD10, RSL24D1, TCEAL2, RBM3, PSMB3, ARG2, CLEC4A, PPBP, FABP7, RNASE6, MPP1, CD1E, DAZAP2, SERPINA3, SERPINC1, TAL1, DNAJC9, PTPN22, TM6SF1, TSPOAP1, STATH, FCGR2B, ALOX5, NCOA4,
PALMD, CD3E, NRGN, HCK, S100A9, DLGAP5, HLA-DOB, IGSF6, GINS1, TGFBR2, GPNMB, MS4A3, CAPG, FOXG1, DIO1, LST1, NHS, DHDDS, PDE8B, PHB2, MAD2L1, TPSAB1, KIF11, IL2RB, HSD11B2,
ALDH4A1, SNX10, MFF, TESC, EPB42, RGS10, TNFSF13B, KRT13, ALDH2, PSPH, ASGR2, BANK1, PLEKHO1, ADK, ADH1B, ADAM9, H1-10, NUCKS1, FGR, CD247, CEP55, ABHD10, UAP1, APOBEC3G

Set: SLC11A2
solute carrier family 11 (proton-coupled divalent metal ion transporter), member 2. This gene encodes a member of the solute carrier family 11 protein family. The product of this gene transports divalent metals and is involved in iron absorption. Mutations in this gene are associated with hypochromic microcytic anemia with iron overload. A related solute carrier family 11 protein gene is located on chromosome 2. Multiple transcript variants encoding different isoforms have been found for this gene.[provided by RefSeq, Apr 2010] (NCBI Entrez Gene Database, 4891)
Link: https://ncbi.nlm.nih.gov/gene/4891
